Set: DPEP3
Species: Homo sapiens
Database: Harmonizome dataset LINCS L1000 CMAP CRISPR Knockout Consensus Signatures
Description: dipeptidase 3 (NCBI Entrez Gene Database, 64180)
Link: https://ncbi.nlm.nih.gov/gene/64180
Set type: gene perturbation
Association: gene-gene associations by differential expression of gene A following perturbation of gene B
Measurement: gene expression by L1000 assay

Increased expression (250):
DNAJA3, LSM5, IFI27, BST2, CXCL14, IFI6, RTN2, SELENOP, IFI44L, COX7B, ISG15, CTSG, CD36, FRZB, LGALS3BP, DEFB1, DMAC2L, NEFH, IFIT1, COG7, NES, PLA2G2A, PRDX2, COL4A5, IFITM1,
TNFSF10, TMEM14B, TENT5A, TNC, SST, COL15A1, PFDN4, LAPTM4B, ADGRG2, UQCR11, IFIT3, FABP5, NDUFAB1, MT1E, ENPP2, ITM2A, HHEX, FABP4, CHN1, NPY, CYTL1, ACTG2, CFD, NDN, HPGD,
ASPH, CA2, FBXL12, UQCRQ, NDUFS4, CD99, NDUFB3, PEG10, PRKAR2B, PCLAF, PDGFD, HNMT, TIMM8B, RPS4Y1, CNN3, COMMD10, IFI44, KRT10, CHN2, ACTN2, GOLGA8A, RPL36, ITIH5, SMARCD3, TMEM126B,
LY96, MX1, LDB3, COXFA4, STMN2, TNNT1, CPE, APOB, CAV1, GGH, AGT, NDUFB1, SNAP25, CFH, SSPN, RNASE1, LUM, SEMA6A, SUCLG2, ARID4A, CHGB, PPP1R1A, CLU, GNAS, SPON1,
SOX11, TSPAN7, TXNDC9, GTF2H5, SPARCL1, TRIM22, IGF2BP3, HAT1, PSMA2, ATP5PD, MAGT1, RPS17, RPA3, MPHOSPH8, NDUFB5, TMSB15A, CHMP5, NID1, SKP1, HBD, MARCKS, MX2, TFPI, IFT25, DES,
NPY1R, SAR1B, ADH5, MYL11, HOXB2, RSAD2, SNRPG, LYRM2, SLC35G2, GMFG, CITED2, SSR4, IFI16, SKIC8, MT1F, GLUD2, ID2, GAS1, CLEC2B, LRRC17, DCTN4, ADH1B, MRPS28, NTS, SPON2,
MAB21L2, NIBAN1, HSPB8, IDH1, CD40, FGFR1, ZNF652, OLFM1, FASTKD3, UQCRC2, METTL5, SLN, JPT1, LYVE1, MIR22HG, MOB4, RPS27L, TNNI1, ACKR1, MT1G, RPS5, OAS2, CCNG1, TGFBR3, MEIS1,
CHCHD2, A2M, EIF2S3, CTSC, NPTX1, RGL1, NHS, LAMC1, SPINK2, CHAC1, SEZ6L2, LMO2, FGA, PSMD10, NSG1, MYL1, TRAM1, CLCA4, ADIPOQ, ATP5MG, ADIRF, IMPA1, AKR1B10, APOBEC3G, FGF13,
SYT1, GLUD1, COPS4, SERPINF1, GSTM3, MT1X, MYBPC1, UCHL1, GJA1, PKIA, SNRPD2, KLHL41, MRPS33, PEX2, MED28, RNF125, CLDND1, ACTA1, OAS1, RRS1, RBBP4, TMBIM4, PPIC, CASP2, LAMTOR3,
AQP1, PPA2, MYOT, NAAA, CD200, FGF9, CDKN1C, IGFBP5, DCLRE1C, SEMA3A, HINT1, ARL5A, CRIP1, EEF1E1, ATRAID, MRPL42, GULP1, MYL2, HSPB6, LYPLA1, C1orf54, CRYAB, S100A4, SLC30A1, RAI2

Decreased expression (250):
MAP7, LTF, INHBA, BGN, RHOB, ALCAM, CD9, SFRP4, PFKL, DDAH1, EIF5, AEBP1, CYP1B1, BLNK, POU2AF1, SLC5A6, KRT7, HLA-DQA1, SORL1, IPO13, GPRC5A, ACTN1, HS2ST1, CTSZ, ALDH2,
BAX, CHST2, EPCAM, KCNJ15, KANK1, SIK1, CTSD, FPR1, PROM1, TIMM17B, QPCT, CYBA, CSK, MYO1E, CLIP2, PCSK1N, DRAM1, DGKZ, CHST15, S100A12, MYO6, CHI3L1, FBP1, DACT1, HERPUD1,
CEMIP, SULF1, PTK2B, ITGBL1, SLC39A8, TGFA, NEBL, DACH1, ITGB4, TACSTD2, LSR, BCR, MMP7, CLIC3, RANGAP1, SFTPB, SDC1, DSP, C5AR1, MAD1L1, PSMF1, HSPA1A, IRAG2, NANS, MPRIP,
RAB15, DPEP1, MYB, TSPO, SLC1A1, RNF43, LCN2, HPCAL1, VNN1, PAWR, SEL1L3, SERPINB5, ADGRE5, WDR7, PRF1, ICA1, PPM1G, PLXNB2, NDRG1, RRBP1, IRF6, COL9A2, PSME4, RAB25, ELF3,
SRC, PTPRD, PNPLA6, SYNE1, TRAPPC6A, HCLS1, JUNB, LRRC59, ELF5, TPD52L1, CLDN3, PXDC1, CXCL5, CCN2, ACAA1, PPP1R13L, RHOC, PTBP3, RABGAP1L, PSMD3, HSPA2, TCIRG1, EPS8L2, ENTPD6, LRRC15,
PSD3, NARF, COMP, NBAS, RAPSN, MYCL, COL10A1, GUCY1A1, CXCL1, CPT1A, PIEZO1, TUBB4B, NAGK, SFTPA2, CCNA2, CXCL3, ABHD2, CLPTM1, GALNT3, CIAO3, GMDS, FSCN1, NDUFV1, SPINT2, AURKB,
FOXD1, ABCF3, VOPP1, PLAAT1, KIF1C, TOMM40, EIF6, EPHB4, SNCA, HMGCS2, JUP, SLC7A7, BASP1, HNRNPA0, NSMF, LYN, MAP2K2, LRRC32, SIPA1L1, HMGCS1, PER1, IDH2, LOXL1, SLC38A1, VTCN1,
MYH9, ARFGAP3, RELB, KDELR1, LIPG, PRKCSH, AGR2, SND1, PTMS, TNFRSF17, FCN1, PERP, TLN1, BMP4, ITM2C, LTA4H, ENO1, ATG2A, LSS, CIT, DAPK1, ANO1, CEL, XYLT1, GAS6,
RRAGA, NT5DC2, GATAD2A, SORBS2, ERCC5, CAMKK2, COL7A1, IGFBP4, HAS2, PAK1, ARHGEF18, MAP3K5, AOPEP, RFTN1, DOCK4, ARAP1, FRAT2, GPSM2, CIZ1, MGAT4B, COBL, SHB, PELI1, CAMP, ZGPAT,
CYBB, HOOK2, CLDN10, MTA1, GAB2, STK38L, TMC5, CDK14, GNPTAB, CDH1, TPPP, RIPK4, EHF, AP2M1, GNAQ, BPGM, GALNT10, MINK1, ACTN4, MBL2, NPR3, ZNF574, TRAPPC10, TSC22D4, NOTCH2
